# Interleukin-6_mouse_macrophage (SOCS3 KO)_GSE411_ligand:234

Organism: Mus musculus
Source: Enrichr library Ligand Perturbations from GEO
Set type: genes differentially expressed after treatment with a ligand
Resource: http://www.ncbi.nlm.nih.gov/geo/

Up-regulated or higher (265):
Ogfr, Bcl3, Fxyd5, Tgfbi, Pstpip1, Sgpl1, Psma2, Lilrb4a, Litaf, Tpi1, Grina, Casp1, Psme2, Irf1, Ifit1, Ifitm3, Tapbp, Hif1a, Pira13, Hlx, Tm2d2, Abhd16a, Ifi35, Prr13, Il6st,
Ywhag, Tnfrsf1a, Tgtp1, Sypl1, Lgals3bp, Rab11fip5, Rab5c, Actr3, Ccl12, Ccl9, App, Rrbp1, Dck, Fermt3, Ier3, Pgam1, Il4ra, C9orf72, Pnp, Msn, Skap2, H3f3b, Mpp1, Saa3, Eps8,
Uqcrq, Smdt1, Samhd1, AW112010, Ly6a, Shisa5, Hfe, Il1rn, Manf, Slc12a7, Ccl7, Myd88, Vav1, Fcgr2b, Msr1, Atp6v0c, Hspa5, C1qb, Hsd3b7, Snx1, Rars1, Copa, Ssr3, Ccl4, Ctsh,
Gtf2f1, Ccl2, Ifi47, Marchf5, Laptm4a, Snx2, Cyrib, Enpp1, Uba7, Basp1, Tlr6, Psmb8, Cdkn2d, Rin2, Cltc, Slc39a1, Mrpl52, Dab2, Psma5, Mcoln2, Ctss, Vcan, Sh3gl1, Rnh1, Krt36,
Irgm1, Psmb9, Lgals9, Psma3, Timp1, Slc35b1, Gm7367, Irf8, Cd63, Eef1a1, Gapdh, H2-K2, Inpp5b, Fh1, Itsn1, Stx12, Mafb, Ubb, Cndp2, Casp4, Atp6v0a1, Map1lc3b, Mt2, Zfand5, Plscr1,
Iigp1, Slc31a1, Csf2rb2, Ifi204, Pkm, Serp1, Lrrc59, Susd6, Morf4l2, Stk40, Stat1, Igf2bp2, Ms4a6c, Junb, Midn, Lilrb4b, Gabarap, Ltb4r1, Cxcl10, Igtp, Ifi202b, Krtcap2, Ifit2, Ldha, Trafd1,
Snx5, Nampt, Txn1, Cebpb, Arf1, Fcgr1, Rpl41, Tbxas1, Id2, Vmp1, Eng, Mdfic, Timm10b, Cd164, Nsmce1, Gatm, Ccr1, Srsf2, Itm2c, Sec61a1, C1qc, Elob, Cfl1, Tspo, 5031439G07Rik,
Spp1, Hmox1, Ppp3r1, Eno1b, Ly6e, Ctsc, B2m, Ly6c1, Ctsl, H2-D1, Mfsd1, Stx7, Snx6, Dynll1, Arg1, Ifitm6, Arhgdia, Csf2rb, Gadd45g, Hpcal1, Rab7, Clic4, Htt, Stat3, Rnf149,
Ptpn1, Pgk1, Ctsb, Ap1b1, Ndrg1, Gbp3, Lgmn, Acaa1a, Rnpep, Pcbp1, Anxa3, Psma4, Plk2, Osbpl11, Rnf19b, Xbp1, Bid, Gja1, Ccr5, Il17ra, Ifi27l2a, Psmb10, Pomp, Cd74, Tap1,
Gbp2b, Zfp703, AI607873, Bzw2, Ap2m1, Atp1a1, Slc2a1, Ap2a2, Slfn2, S100a10, Hspa8, Pdia6, Ly86, Irgm2, Zfp36, BC037034, Pirb, Apbb1ip, Glrx, Tspan4, Xdh, Adam9, Mrc1, Ggta1, Ccl8,
Fgl2, Sdc4, Fabp5, Jarid2, Gbp7, Cd53, Eif1a, Flot1, Ch25h, Mt1, Ifi211, Pim1, Hsp90b1, Gbp2, Tle3

Down-regulated or lower (335):
Pabpc1 Sat1 Gsr Cox6a1 Cebpa Abcg1 Nop10 Mcm7 Pltp Rac2 Id3 Npc1 Crip1 Rpl34 Hint1 Gusb Rps17 Itgav Txnip Coro1a S100a6 Csf1r Tmem43 Lrp1 AI506816
Lgals3 Prkar1a Capn2 Gclm Lrwd1 G6pd2 Nek7 Cox7a2l Sumo3 Atp6v1a Pld3 Pttg1ip Bri3 Sod1 Prdx4 Sqstm1 H2ac6 Calm2 Ugdh Myadm Rasa3 Ptpro Rad21 Nptn Clic1
Cyb5a Rpl5 Lipa Mmp12 Hk1 Rpl10a Mbnl1 Igf1 Clec4d Folr2 Tpp1 Rragc Rpl3 Pcyox1 Rpl19 Pcbp2 Gm15772 Rpa1 Myo1f Tnfrsf1b Tmem123 Rps11 Rgs2 Gm11847 Anp32b
Cyb5r3 Gm6570 Pgd Ndufs2 Rps28 Kcnn4 Apobec1 Ypel3 Ptma S100a4 Park7 G6pdx Dstn Ndufb8 Eef2 Mgst3 Gltp Ctdsp2 Gpi1 Rasa4 Stab1 Iqgap1 Naxe Fth1 Lpl
Degs1 Dhrs3 Msrb1 Tcf12 Rps24 Rpl27a Retreg1 Rps7 Marveld1 Emp1 Smim14 Zfp36l2 Naca Rpl28 Rgs10 Itm2b Rplp1 Gm10709 Lyz2 Rpl21 Ctsz Rps15a Gsto1 Akr1a1 Nrp1
Lgals1 Dync1h1 Chd4 Atp1b3 Stmp1 Rmnd5a Tpt1 Stat6 Ran Rps5 Alcam Tuba1b Jund Npy Rell1 Rps23 Sptssa Arhgap45 Plin2 Arpc1b Gnai2 Npm1 BC005537 Cdc42 S100a11
Plxnd1 Gpr137b Rbbp7 Rbbp4 Plk3 Myl12b Mapk14 Sun2 Actg1 Anln Ptpn6 Cdk1 Abcc3 Gng5 Cxcr4 Tmsb4x Rps18-ps6 Anxa1 Rpl27a-ps4 ADSS Capg Acadm Macf1 Tyrobp Rps27a
H6pd Pon2 Ppp1r21 Cyba Ftl1-ps2 Tgfb1 Tubb3 Pmp22 Lsp1 Stk10 Pcna Pld4 Cab39 Man2b1 Lyl1 Emp3 Aldoa Laptm5 Tuba1c Anxa2 Lrch4 Rps19 Rgs14 Cpt1a Taldo1
Cd99 Slc66a3 Hmgn1 Ppia Rps2 Rps26 Ctbp1 Cst3 St8sia4 Ptms Idh1 Rpl7a Rpl10 Rpl7 Cks1b Adcy7 Pdxk Serpinb6a Cd24a Rtn4 Dap Selplg Creg1 Cadm1 Sdhb
Irf5 Cks2 Gpx4 Rpl37a Ninj1 H2az2 Npc2 Stk38 Cdk18 Serinc3 Itgb2 Anapc5 Cstb Slc25a17 Cd9 Gnas Gstm1 Gpr137b-ps Tkt Btg1 Kif23 Cog6 Anxa4 Prdx1 Ccnb2
Smc4 Acaa2 Blnk Dnase1l1 Kif22 Hnrnph1 Anxa5 Ahnak Nav2 Atox1 Snrpe Hspa1b Ckb Rpl6 Plp2 Tuba1a Tmsb10 Trim28 Atp5if1 Dazap2 Tubb5 AF251705 Cd14 Ywhah Gm11353
Clk1 Rpl37 Sgk1 Angptl2 St3gal5 Epn1 Hsd17b11 Prc1 Arfgap2 Card19 Prkcd Atp5f1c Rpl13 Gsn Rpl22l1 Mpeg1 Tpm4 Tagln2 Tcirg1 Adam8 Ugt1a10 Lamp1 Slc6a6 Anxa6 Hmga2
Ywhaz Frrs1 Myl12a Capns1 Banf1 Arpc2 Znrd2 Sh3bgrl Stmn1 Grcc10 Mdm2 B4galt1 Sema4d Lmna Rpl36 Ctsd Tgif1 Gm2a Ap1s1 Ubl3 Rplp0 H2az1 Hexa Slc27a1 Hsp90ab1
Syngr1 Rps10 Fads1 Rps6 Sesn1 Nucleolin Esd Adss1 Uhrf1 Siva1

Study: GSE411
